Experiment: GATA6 KD H1 HUMAN GSE92581 RNASEQ DOWN
Species: Homo sapiens
Database: ChEA3 benchmark signatures
Content: genes that go down after a single transcription factor is knocked out, knocked down or overexpressed (GEO study)

Genes (278):
HUWE1, LAMB1, DCDC2, YBX1, RAB17, PCSK5, BEX3, REC8, PLCG1, GPRC5C, MT-ND1, SMARCA1, RPL41, MYH7B, CCNG1, MT-ATP6, SIK2, LAPTM4A, PTP4A1, HEPH, PVR, CDC42, KIF21A, AGO1, ANKS1A,
GOLM1, TUBA1A, ATP11B, SPHKAP, PRDX1, RHOU, LDHB, IGF2, USP22, TMBIM1, TSPAN3, NPNT, EIF3C, MT-ATP8, BEX1, HMGN1, TM4SF1, RBBP4, TUBB2A, BMP2, ALDH3A2, UBXN4, CALM3, CDH2, JAG1,
ATP1B1, TTN, TNFRSF10B, APOE, RAB27B, SLC4A4, SLC1A1, TTR, TCEAL9, NBPF14, ASPH, RBMX, HSP90AA1, CSDE1, LAMA1, SRSF6, MAGED1, ILF3, AMOT, SERPINA5, ALPK3, S100A10, PABPC1, SPOCK2, SERINC5,
MARCKSL1, RBM5, VTN, TIMP3, SRRM2, MSANTD3-TMEFF1, CHST9, UBAP2L, BIN1, PRRC2C, EPCAM, CNTN1, PEBP1, COL4A6, DHCR24, RPS6KA3, XPR1, A2M, TOX4, MYO1B, TRIM24, GTF2I, DUSP5, BTN3A3, MT-ND5,
GPC3, WSB1, AMBP, GTF2IP4, SPTAN1, P4HB, FADS2, DSP, MLLT11, UBR4, VIL1, PIEZO2, ELL2, TOR1AIP1, HNRNPH1, LIFR, ATP5F1B, PROS1, RPS27L, SORBS2, MACROH2A1, NECTIN2, HSP90AB1, TM4SF4, AFF4,
SLC6A6, RAB3B, DPP4, TLN2, KIDINS220, STMN1, EIF4EBP2, SIPA1L3, NEU1, ACSM3, SLC25A29, MT-ND3, FGA, CHD7, HSPA9, ATP1A1, YWHAE, DST, NDFIP1, FLRT3, NOMO1, FUS, NNAT, LAMC1, GTF2IP1,
COL4A5, ADD3, ZNF562, AFP, SPINK1, FTL, UTRN, SERPINB1, HNRNPK, IGF2R, SMC3, COX7C, ATP2C1, HNRNPA1, WASF3, ASAH1, HABP2, SLC25A21, MT-CYB, ADGRG6, APOB, APOA1, MT-ND4, RBM47, STX3,
FGG, SLC7A7, ABCA1, UACA, COL3A1, CFTR, FILIP1L, FZD5, MEST, SRSF11, KDM6A, HYCC1, HSPA8, FOXA1, DPY19L3, HMGCS2, COL5A2, ATP2B1, ACIN1, CDH17, DLK1, CD164, PITX2, FAM107B, GPRC5B,
FGFR2, ATP13A3, ALDH1A1, HACD3, BTG2, CALB1, IDH1, ATP5F1A, TP53INP1, QSOX1, HIPK2, APOA2, KIF13B, MT-ND2, VEGFA, CTNND1, PDIA3, HNRNPA2B1, APLP2, PDE3A, AHCY, RESF1, GATA6, SERPINA1, FRZB,
SERPINH1, PARM1, RTN4, YTHDC1, OCLN, CKB, B4GALT1, NONO, SORD, SLC22A5, ATXN7L3B, B2M, LARP1, PLS3, MEIS1, ANXA4, CHGA, CASK, AFDN, DDX17, MECOM, PRKDC, ACAA2, MYRF, AHCYL1,
IARS1, CDH6, LAPTM4B, PTN, PRKAR1A, NEO1, MT-TP, SLC7A2, FLT1, DDX3X, KDM5B, SOX4, STAT1, FGB, PDE5A, MT-ND6, CD24, RCN1, B4GALT4, SCARB2, TCAF1, RAB11FIP1, CEP350, TACSTD2, NUDT4,
GATA4, PENK, CLU
